CPC019 A375 6H-BRD-K74840245-10.0
Homo sapiens, Enrichr library LINCS L1000 Chem Pert

Set type: genes differentially expressed after treatment with a drug or compound
Resource: https://clue.io/

Up-regulated or higher (25):
ABI2 ADAM28 AOX1 ARFGAP1 ARSD ATXN2L AURKA CLCNKB CXCR4 DNMT1 EXOSC4 IFNA2 INF2 ITGA2B ITGA4 KAZN KCND3 KCNJ12 LAMC3 LDAH LHCGR PGAM1 PSORS1C2 TAPBPL TBC1D1

Down-regulated or lower (17):
- ADSL (adenylosuccinate lyase)
- AKT1 (AKT serine/threonine kinase 1)
- AMDHD2 (amidohydrolase domain containing 2)
- ARHGAP28 (Rho GTPase activating protein 28)
- ASAP3 (ArfGAP with SH3 domain, ankyrin repeat and PH domain 3)
- BCLAF1 (BCL2 associated transcription factor 1)
- CBL (Cbl proto-oncogene)
- CDC6 (cell division cycle 6)
- CDH4 (cadherin 4)
- CDKN2D (cyclin dependent kinase inhibitor 2D)
- CHD7 (chromodomain helicase DNA binding protein 7)
- CHRNG (cholinergic receptor nicotinic gamma subunit)
- DOCK6 (dedicator of cytokinesis 6)
- HEMK1 (HemK methyltransferase 1, mitochondrial release factors N(5)-glutamine)
- MYO10 (myosin X)
- TMEM97 (transmembrane protein 97)
- TP53BP1 (tumor protein p53 binding protein 1)
